# GTF2B (DataSet_01_362)

Organism: Homo sapiens
Source: KnockTF
Method: differential expression after knockdown or knockout of a transcription factor or cofactor; direction is not given

Most changed genes, in the source's order (500):
RAMP3, ADCY10, LOC100128398, CHRND, CCDC60, PLD5, STYXL2, XKR4, SPAM1, CLCN7, RAPGEF5, ANXA10, ZNF621, EPB42, ANO9, SMTNL2, PDIA2, BIK, NEB, CCDC7, MT4, SERPINA13P, LOC158435, HJV, CD3D,
FOXP3, RIPPLY1, DOP1B, CYP27A1, ELK1, MMP20, OPN1SW, FAM43A, DNAH9, MCM4, NUMA1, ACRBP, SPIRE2, AMELX, KPNA1, HOXC6, CXCL13, CDRT15, OLR1, PCDHGB2, H2AC16, TBC1D22B, TRAIP, NAA60, STIL,
DHRS7C, ACTL8, ELOA3P, METTL8, SPATA31H1, GABRA3, GMPR, NAPB, CMTM2, DLGAP2, KRTAP17-1, SLC7A2, ACADS, CD163L1, CFHR1, GNB3, BAIAP3, GPR34, TCTN2, GP5, ZNF414, B3GNT7, IQCF6, KREMEN2, CD79B,
PARVG, RFC2, ADGRD1, FAM47E, SHANK3, PDGFRB, ZNF232, LHX3, CDH10, GCK, MED30, MS4A12, OR51B5, EPCAM, COL5A3, HDDC3, COL9A3, ZMAT4, RXFP2, LOC100130274, SAMD9L, FFAR1, CSNK1G2-AS1, LIPI, GPR26,
AGMO, CHMP6, PTTG2, GBP7, SLC7A10, TAFA5, TEX44, UBE2E1, CRP, ATG4D, PROM1, PSMA8, ZNF610, ETV3L, MMP27, PODNL1, CDC37L1, CATSPERB, UBE3D, CCDC32, C3orf22, PRDM8, GCNT1, HSD11B2, ACP4,
SYT14, PROX2, TENM4, NODAL, EEF1AKMT2, PM20D1, TMEM92, MEP1B, KRT12, CARD9, WNT2, LEMD3, C1orf94, RGL2, NBPF22P, ADARB2, MFSD6, HEYL, PIWIL4, CD226, TMC1, CHST5, ZBTB37, GRB7, PKP1,
PELI1, BRME1, MED12, LRRC4, STRA13, TBC1D26, SZT2, SH3RF3, LRRC75B, LINC02145, CERS3, FN3K, FANCC, FERMT3, PSRC1, SPDEF, KPNA6, MSANTD4, FSIP1, TAGLN3, LOC283663, ARX, FHOD1, PAK4, FKBP14,
TGFB1I1, LOC653653, TBC1D4, ALLC, KRT26, OR4N4, GPR158, TMEM125, GALK2, NUDC, EXOSC2, TAC3, ZNF584, MACROD1, IFI44, NPY, CCL5, NDUFB5, PRDM1, SFMBT2, HSD17B8, H4C2, NOD2, MGC12916, DOK2,
UTS2B, RP9P, LINC01547, SLC35D2, ZNF101, MYB, OBP2A, FOLR1, STMND1, WDR59, FAM170A, GMDS, WWP1, PLK5, CPNE1, MYT1L, SLC35E2A, CRIPAK, ADAM18, DORIP1, DSCR8, SLC38A5, ISYNA1, AOC1, LTBP1,
CLDN7, SLC5A8, DAXX, ZNF808, PICSAR, C6orf120, ANKRD22, PSTPIP1, DAB2, SNX33, TPK1, TRIM43, ZNF28, MAGEF1, UXS1, LRRC40, IER5L, LIMA1, GML, NLE1, KRT75, IARS2, LRP2, SPATC1L, PTH2,
CCNA1, ALG11, TATDN2, PSMG3, SPINT1, GAS6, LOC100192378, POMGNT1, EMP2, OBI1, HCAR1, HBQ1, DNAH14, NTPCR, CRYGN, RSPO3, AXIN1, MAD2L1BP, SIRPG, LONRF2, TUT4, PSTPIP2, NVL, CCR7, RRM1,
PPP4C, WAPL, AEN, ASB4, ZNF454, CCDC197, FLJ22536, NXF1, RPS6KC1, GALNT7, ASL, ASAP3, PCSK1, CPSF3, PHLDB3, FRS2, WFDC12, DENND5A, APOBEC3H, ASTE1, ATP6V1C2, PARP2, EGF, A4GNT, ZFYVE19,
CRNN, CTRC, ITFG1, TAP2, CDC7, CBR3, RNF103, GLUL, TMEM120B, PSMD11, KRTAP1-5, TBX1, EPHA7, TINCR, BTN3A3, PSENEN, LPAR5, S100A1, TFE3, SLC66A1, DPY19L3, NUPR1, IRX3, BMAL1, BBOX1,
ZDHHC11, ABCG2, ACIN1, LTC4S, PARVB, NELFB, SLC4A8, TRIM73, DNAJC5B, EIPR1, QDPR, ITM2A, HCG4, SAR1B, STH, CCDC85A, MPHOSPH10, UTF1, SLAMF7, AFM, UTP18, AASS, ANO8, TPSAB1, KRT37,
ANKLE2, VASH2, HHLA2, SP110, FGGY, DGAT1, ACKR4, AGL, CDKN2A, PRPF39, ZNF789, IL1RN, TULP1, FAM168A, GABRB3, SLIT3, GPR78, C11orf24, CIPC, BMS1P1, POLI, GLT8D1, MXI1, BRAP, TET2,
RNASEH2A, ENTHD1, METTL23, DNMT3B, PHF3, CCDC71L, RNF139, KLHL2, IL2RA, C12orf42, B4GALT4, PEG3, PSMC3, CRIP2, PLEKHG4, CCDC77, CCN2, FAM78A, DNPEP, EYA4, SIRT1, TP53BP2, SCYL2, STAC, PRR29,
RILPL2, C4BPB, MMEL1, SLF1, POLE2, DYNC1H1, MEI1, ALKBH3, SEC23IP, RNF125, PCSK5, TDRD3, HOXA10, RIC8B, PCNX1, GPX4, DUSP5, SAMHD1, CREB3L1, CENPF, SSX2IP, KASH5, PAGE2B, CCNJ, AMBRA1,
LSP1, ASPM, SLC40A1, TLE1, B3GNT2, ADAM2, SPMAP1, NEFL, AHSA2P, REC8, SOBP, ANKRD37, PNLIPRP1, NPTX1, TMEM266, FN1, LMBR1, PSG11, RHOD, LOC723809, ABRA, LOC644246, MMP11, MRPL44, RNF214,
PTRHD1, N4BP1, DDX11, TMEM64, COL8A2, TP53BP1, REV3L, MIR503HG, SEC24B, SAMD1, SPINK7, PENK, CISH, AMOT, ZNF692, RCOR1, SEC31B, GDF15, MPL, GH2, CLXN, PLEK2, SVBP, HTR1F, GCNA,
APOL6, TRIM25, FAM106A, AGXT, AKAP3, EEF1AKMT3, HYAL4, CCNJL, OSBPL6, RHBDF1, RNF138, PUS10, PLA2G12A, SHTN1, KLHL41, CCDC107, ASB6, TTC16, DDX60L, SHC3, ZNF217, LRIG3, ABHD6, SIPA1L2, EGR1
